CPC012 HA1E 6H-BRD-K58070753-10.0
Homo sapiens, Enrichr library LINCS L1000 Chem Pert

Set type: genes differentially expressed after treatment with a drug or compound
Resource: https://clue.io/

Up-regulated or higher (74):
ALDH3A2, NPRL3, IGHM, NPHS1, IDH3G, ANO10, NPR2, LOC100508797, KLHL9, NCR1, AAK1, PPFIBP2, HLA-DRA, MSX1, TRAM2, KRT31, APMAP, HUNK, INO80B, NRIP3, IPO9, CACNA1I, PATJ, PPP1R7, MICALL1,
MPZL1, P2RY2, ALG12, HAVCR1, ADGRG1, CEP76, HUS1, NRXN2, KERA, SIGLEC8, DKK3, PLPBP, SPICE1, CDC14B, LOC145678, DTNA, ITCH, UBR7, KIAA0509, TAPBPL, ST8SIA3, AFF1, DNMT1, INTS9, DCAF11,
IGF1R, ABI2, NRIP2, DDX28, IL17RC, PPP1R14B, ANAPC5, ERO1A, KCNQ2, POLR2I, TM4SF1, DPF2, TANC2, SOS2, ENPP1, IL16, PPIA, MAB21L1, COCH, WASHC3, PRNP, PMS2P5, HMGA2, ARID4B

Down-regulated or lower (30):
CDC5L, EPHA7, CGRRF1, APOC4, AMZ2, ESRRA, ASGR2, BRD4, TNFRSF4, SZRD1, CEP83, DHX29, ATP2A3, TOP2A, ERBIN, AGK, ADCY2, RAB27A, RNH1, KDSR, LCOR, FAM120A, CACYBP, FAS, BAX,
AIMP2, BRCA2, BABAM2, CYP1A1, RASGRF1
